Set: CRCGN009_HEPG2_24H:K18
Species: Homo sapiens
Database: Harmonizome dataset Carcinogenome Chemical Perturbation Carcinogenicity Signatures
Description: alpha-methyldopa sesquihydrate 1.25 um perturbation at 24 h in HEPG2 (Carcinogenome)
Set type: small molecule perturbation
Association: gene-small molecule perturbation associations by differential expression of gene following small molecule perturbation
Measurement: gene expression by L1000 assay

Increased expression (31):
- LCN2 (lipocalin 2)
- CCL2 (C-C motif chemokine ligand 2)
- RPL39L (ribosomal protein L39 like)
- TAC4 (tachykinin precursor 4)
- ADGRE5 (adhesion G protein-coupled receptor E5)
- SYNE2 (spectrin repeat containing nuclear envelope protein 2)
- LPAR2 (lysophosphatidic acid receptor 2)
- HERC6 (HECT and RLD domain containing E3 ubiquitin protein ligase family member 6)
- MAP3K4 (mitogen-activated protein kinase kinase kinase 4)
- CBR3 (carbonyl reductase 3)
- DYNLT3 (dynein light chain Tctex-type 3)
- CARMIL1 (capping protein regulator and myosin 1 linker 1)
- TIAM1 (TIAM Rac1 associated GEF 1)
- KDM5A (lysine demethylase 5A)
- KCNK1 (potassium two pore domain channel subfamily K member 1)
- MAP7 (microtubule associated protein 7)
- PFKL (phosphofructokinase, liver type)
- NUCB2 (nucleobindin 2)
- PLSCR1 (phospholipid scramblase 1)
- POLE2 (DNA polymerase epsilon 2, accessory subunit)
- ACP6 (acid phosphatase 6, lysophosphatidic)
- EPN2 (epsin 2)
- SNCA (synuclein alpha)
- P4HTM (prolyl 4-hydroxylase, transmembrane)
- POLR2I (RNA polymerase II subunit I)
- JADE2 (jade family PHD finger 2)
- ANO10 (anoctamin 10)
- BLMH (bleomycin hydrolase)
- GPER1 (G protein-coupled estrogen receptor 1)
- TGFBR2 (transforming growth factor beta receptor 2)
- BAMBI (BMP and activin membrane bound inhibitor)

Decreased expression (23):
HERPUD1, PCNA, SLC7A5, MRPS2, CDC20, PLK1, HMG20B, ZDHHC6, LDHD, STX4, CCNB2, VDAC1, LSM5, PEG10, CCNB1, NVL, SUPV3L1, NRIP1, OXA1L, PRPF4, MAP4K4, ZNF580, KIF2C
